Gene list: Differentially Expressed Soluble Proteins In Striatum Of 12 Wk R6/2 Mice PXD004973
Species: Mus musculus
Database: Enrichr library HDSigDB Mouse 2021
Set type: gene signatures collected for Huntington's disease research
Resource: https://www.hdinhd.org/

Genes (725):
Ggt5, Rplp2-ps1, Ncor1, Tra2b, Chrm2, Hgsnat, Kcnh7, Tmem70, Sufu, Gramd1b, Mecr, Btd, Prkn, Hebp2, Dnajc6, Cdyl, Lyrm1, Sord, Rpl39, Sowaha, Akap8l, Hdhd5, Ldlrap1, Golt1a, Ccdc9,
Lgr4, Mcc, Trim13, Cxcl14, Ski, Inip, Cyp46a1, Obscn, Clec4e, Hcn4, Map2, Odf2, Dst, Ppfia3, Tuba8, Strn, Minpp1, Cmas, Ddx20, Gripap1, Slc4a3, Rpusd4, Gcnt1, Dhcr7, Lrrn1,
Dgkb, Rad1, Tekt1, Syt3, Acvr1c, Ing5, Slc22a4, Heph, St6galnac3, Cdc20, Syngr2, Tmsb10, Timeless, Pmepa1, Acy1, Nek7, Crk, Phactr1, Tmem266, Pus3, Pik3ca, S1pr3, Scp2, Pgp, Rab5c,
Homer1, Thap11, Crlf1, C3, Rnf139, Dbn1, Cand1, Tm9sf1, Pde1b, Ptprn2, Slc30a3, Smim1, Ctsc, Aen, Slain1, Setbp1, Psme3, Arhgap42, Npas3, Rbmxl2, Ank3, Reep1, Ngef, Mlf1, Socs6,
Plekhj1, Slurp2, Drd1, Mad2l1bp, Bace2, P4ha1, Prxl2b, Tdp2, Adam9, Nectin3, Zscan25, Afg1l, Nipa2, Orc5, Orc1, Dagla, Hnrnpc, Myl3, Frs2, Ydjc, Uba3, Ctbs, Trim21, Spag6l, Snrnp48,
Plbd2, Polk, Cers4, Smpx, Prmt1, Srd5a3, Ddx25, Nkain4, Dlg1, Snx12, Cyb5r1, Slc20a1, Adat1, Chst1, Nvl, Fuz, H3c13, Prdx1, Ank2, Cog8, Dgat2, Rhoj, Lynx1, Samd8, Sap30,
Cdk20, Tbc1d24, Asl, Qpct, Mageh1, Banf1, Fbn1, Hsbp1, Ccdc187, Slc25a3, Dctn5, Tnni1, Atp2b1, Gabrg1, Cdk11b, Sec31a, Tubb4a, Gabbr1, Zmat2, Il1rap, Mcemp1, Brms1, Loxl3, Spag9, Hnrnpll,
Gmps, Crat, Cox4i2, Padi4, Mthfr, Plxna1, Ptx3, Ipo4, Tmod1, Rps6ka4, Dpf1, Rarres2, Psma1, Atg9a, Slc25a51, Prr15, Map7d1, Tob2, Gpcpd1, Eef1d, Smap1, Noc2l, Stxbp5l, Plekha7, Srp19,
Abhd14b, Prrc2c, Smim20, Osbpl3, Dct, Pgm5, Trerf1, Map1a, Wwtr1, Letmd1, Hspe1-rs1, Pdrg1, Rtp4, Ak2, Ccdc136, Slc15a4, B4galt5, Pop7, Chac2, Caly, Plpp2, Rnpep, Ccdc149, Ramp1, Cemip,
Polr1d, Arf1, Ehd3, Chic2, Dctn1, Wrap73, Sting1, Nusap1, Rngtt, Klf13, Lrrc7, Fgfr2, Epb41l3, Nin, Ankrd63, Ndnf, Ly6h, Mid2, Hnrnpd, Shh, Vps35, Ctdsp1, Ammecr1, Git2, Pacrg,
Atf2, Cd164, Inf2, Twsg1, Ppp1r9a, Lrp12, Jade3, Cdh19, P4hb, Cenpe, Fbxo44, Tmem35a, Pdcd6, Speg, Txlng, Mpnd, Cfap57, Tlr2, Rcl1, Vamp5, Akr1a1, Dram1, Elovl7, Rfx3, Crabp1,
Gcc1, Nagk, Rtca, Etv6, Asb3, Meltf, Sptbn2, Slc7a7, Med29, Metap1d, Ern1, Syt9, Chaf1a, Atp2a2, Dnajb7, Tbc1d25, Ccnb2, Gk2, Pign, C2, Celf2, Lgalsl2, Cbr3, Chst11, Phf5a,
Pde10a, Ift81, Nipal1, Tom1l1, Fam120a, Hs6st1, Glce, Immt, Myo10, Vps41, Chst12, Tmx1, Dag1, B9d1, Tcirg1, Necab3, Capn10, Pold3, Psmd4, Alkbh4, Dhrs4, Asic4, Elmod1, Xpot, Aldh1a3,
Rnase4, Mmp16, Il1rapl2, Nufip1, Srf, Kcnn1, Itpka, Ap2m1, Rcan3, P3h1, Tsc1, Eloa, Sh3bgrl, Itch, Cap2, Vps72, Polr3d, Elac2, Trappc11, Marf1, Tor1aip2, Fbxo25, Bpnt1, Serinc3, Zfp37,
Kcnip3, Pef1, Actb, Cd320, Zbtb32, Shcbp1, Cx3cr1, Itfg1, Dph1, Serpinh1, Tapbpl, Adam22, Plekha3, Adsl, Ptdss2, Hapln3, C2cd2l, Tom1l2, Actn1, Ttc32, Tmem19, Rhbdd3, Rcc1, C1d, Dio2,
Retreg2, Rasd2, Map7d2, Tcf12, Pacrgl, Tlr6, Actc1, Tnfaip8l3, Gapdhrt2, Ly6g6e, Kbtbd4, Sfxn2, Arhgef7, Psmd1, Dnah5, Spryd3, Pmm2, Smarcc1, Mapk8ip3, Ecel1, Sack1d, Osbp, Snap25, Nr4a3, Rfxank,
Kif9, Ttc38, Nphp4, Dazap2, Rad9a, Hecw2, Ythdf2, Cilk1, Msl3, Cyb5r3, Bach2, Diras2, Mertk, Anxa6, Inpp4a, Rsu1, Cadps, Nosip, Synpo, Stag1, Cenph, Gpam, Neu1, Cep112, Rragd,
Dtwd1, Olr1, Cachd1, Fkbp14, Ldb3, Lonrf3, Foxp4, Srebf1, Arhgap12, Araf, Sncb, Ddc, Emc9, Tsen34, Ggt1, Pdk3, Mbnl2, Mzf1, Fbxw4, Rad18, Pgk1, Grin2d, Chek2, Dnase1l1, Relch,
Mink1, Rai14, Srp72, Trap1, Arl6, Pank4, Mad2l1, Pex11a, Tap2, Kcnq2, Th, Myo9b, Sgf29, Nos1, C1galt1c1, Hpx, Cbx8, Hrg, Mbd1, Prepl, Mdn1, Egflam, Tacc3, Utp3, Gga2,
Nrip1, Hcn3, Sptbn5, Dusp6, Ptbp1, Nudt22, Alb, Abi1, Col3a1, Fsip1, Ctdsp2, Glg1, Lypd6b, Stk4, Ptpn5, Pcm1, Uchl5, Add3, Tmem176a, Arf3, Dnaaf5, Actn4, Zmym6, Ears2, Pmf1,
Coq6, Yrdc, Slc25a42, Septin10, Capzb, Camkv, Srsf10, Naa15, Psip1, Pam, Sema6d, Ddr2, Ptpn13, Kif14, Rasgrp2, Aldh1a7, B3gat3, Trim39, Phf1, Tsn, Prps1, Bcl11a, Nxn, Pld1, Syt10,
Ppic, Tril, Rhobtb1, Slc22a5, Tle5, Syde2, Slit3, Elovl2, Orm1, Mgll, Dock1, Pak6, Krt16, Fads3, Eif4g2, Cfap74, Cdh22, Elp4, Chrnb2, Aptx, Marchf7, Atp4a, Plgrkt, Trpm3, Cdkl5,
Itsn1, Cfap97d1, Map2k2, Selenok, Clock, Cacna1e, Arl6ip1, Agpat1, Fkbp3, Fbxl6, Rab11a, Ubxn6, Bloc1s6, Slc2a8, Cep120, Gnal, Macf1, Msrb1, Otof, Rpn2, Rpl24, Ate1, Rp2, Slc25a53, Arhgef2,
Hic2, Trpc5, Tgfbr1, Kcnd3, Agrn, Psmg1, Nsmf, Rhoh, Lat2, Fiz1, Plppr4, Anapc1, Dctn6, Reck, Kdm4a, Epm2a, Amt, Pcbd2, Tom1, H3c14, Atpsckmt, Pcdhga8, Lmbrd1, Deaf1, Tbck,
Gal3st1, Amfr, Snapc3, Zfand2a, Dedd, Shank3, Napsa, Sh3bp1, Dpf3, Serpine2, Cacnb4, Cuedc1, Slc40a1, Elf2, Wasl, Tmem120a, Wdr41, Ifrd2, Abcc5, B3galt4, Tekt3, Rgs1, Cyp39a1, Agtrap, Stk32b,
Phactr4, Lrrc28, Chpt1, Nek1, Marchf8, Mri1, Cep290, Zranb2, Dusp10, Actn2, St6galnac4, Syndig1, Dck, Rgs8, Stk38, Cdt1, Alkbh3, Fbxw5, Rasal3, Podxl, Son, Slc10a4, Bcr, B4galt6, Ufc1,
Thrap3, Adcy5, Gtf3c6, Ahnak2, Ccnl2, Ift70a2, Ankrd13b, Mllt1, Smyd5, Med20, Rapgef5, Tmub1, Krt2, Arap2, Hspbap1, Zcchc17, Usp12, Pdf, Clec7a, Psme1, Tmem161a, Med4, Rph3a, Vstm2b, Nfatc2ip,
Dusp3, Sgms2, Smad9, Dcaf17, Ostm1, Comp, Galk2, Fat2, Slc1a2, Dnm1l, Akap9, Gabra4, Polm, Tsc22d3, Snph, Olig1, Tpm1, Lpl, Tmprss13, Dlat, Nutf2, Cope, Rbm6, Efemp2, Bex1,
Lamc1, Ube2j1, Mycbp2, Iqsec1, Gnao1, Nrip3, Slc35a2, Ncam1, Slc2a5, Syngap1, mt-Co3, Hbp1, Eci3, Nkain3, Syt11, Emcn, B3galt5, Hspa1a, Ano3, Synj2, Rnft1, Oma1, Mfsd2a, Zkscan1, Pard6g
